# GPR179 knockdown 96h MCF7

Organism: Homo sapiens
Source: Enrichr library L1000 Kinase and GPCR Perturbations
Set type: genes differentially expressed after knockdown, knockout, mutation or overexpression of the named gene
Resource: https://clue.io/

Up-regulated or higher (300):
SAMD9, STEEP1, ACACA, ANGEL2, NUP210, DAGLA, USP18, GRP, GHRH, NCR1, UNC93A, MYO9B, CHRNB4, MANEA, FRMPD4, SCAF4, PKNOX2, LIN7C, MAFK, ZNF692, RFX1, RIF1, EDRF1, MGAT3, ASPM,
SELENOF, POLR2K, EXOC5, CCDC90B, H2AJ, KCND3, TOP3A, ZBTB22, MDN1, CUL2, KIAA1661, APOL3, PCDH11Y, KRT83, KLHL4, HEXA-AS1, EFNB1, ZCCHC4, SLCO2B1, ZNF484, C1orf35, PROZ, CCDC71, RARA, SATB1,
SEMA7A, GRIN2A, MRPS11, CCPG1, NSUN5P1, TMEM151B, POLRMT, CEP63, PPIAL4A, ZNHIT6, KCNC2, CADM3, MCC, MRPS14, SLC49A3, COQ8A, ERF, TRBC2, ZNF282, NMT1, VAMP4, CRHR2, MGC4859, BCL2L2, APIP,
VWA8, NCKIPSD, ZBTB7B, SLC4A10, TSC22D3, CCL13, UMOD, SPHK2, VSTM4, SPATA20, TACR2, SLC4A5, ZNF324B, LOC100505960, BCLAF1, LMAN1L, SYT12, NOS1, PPIP5K1, ADAMTS12, ZNF280B, HOXB6, HUNK, ANGEL1, PMCH,
LOC100506469, SMIM8, ACBD4, PPFIA2, CC2D2B, SAXO6, NRG1, QTRT1, DTNA, SOCS2, LOC100507619, PAPPA2, RFXAP, MRPS10, GJA5, S1PR2, OR7C1, CCDC40, PLA2G5, POU2F1, PLEKHA8P1, VWA7, PIAS4, CD209, SAP18,
UNC119B, SEMA3F, ALG13, RPLP0, KLHL22, CNIH3, MAPRE3, RBPJL, OTOF, TRDV3, MOGAT2, FASTKD5, LOC92249, PPP4R4, IRF5, MINDY1, PAK5, KCNK15, RBL2, HS6ST1, BTG3, SEMA6A, CACNA1H, ABCB8, TKFC,
DPF1, ING1, GALNT3, MORN1, NFKBIB, SPDL1, U2SURP, RPS4X, ST8SIA3, CLEC4M, PDHX, MED16, UROD, NUP58, ZNF480, DNAJC6, RANBP3, FAM131B, CEBPD, C1orf21, OTUD3, CANX, LINC02249, VAV3, OR5I1,
MMP24, LINC01565, CPVL, ABCD1, RPS10, H2BC12L, REG1CP, ATP12A, ZNF23, BRD9, PTMS, BRF2, UGGT2, CNOT3, R3HDM1, TXNL4A, MASP2, EPHA4, AATF, PRPF6, HDAC4, PDPK1, EFNA3, RMI1, RMND5B,
CCNE2, TFAP2A, H1-5, METTL2B, RACK1, DNAJB4, SMIM2, GNB3, HCN4, LRRN2, CYRIA, LOC440434, CDC5L, SMAD2, RPL7A, RABGGTB, ELK1, HOXD10, PDSS2, HSP90B1, EPS15L1, AGK, FAAP100, PRKAG2, OR2J2,
SCN2B, DDX28, SLC23A2, TMEM63A, GABRQ, TMEM106C, CHAF1B, VPS13B, SLC1A2, UTS2, AKR7A3, BBS10, NYX, TSPAN2, TRIM48, SLC19A2, DAB1, MAML3, C11orf58, ZNF816, WSCD2, KCNB1, TUFT1, DLK2, UTP14A,
ELL, KSR1, SPIN2A, DNAJB5, KIAA0319, GJC2, CCDC88C, MED20, VENTX, FUS, GGH, ZFPL1, RPL7, METTL5, THAP3, TAF7, EIF4H, RPS18, TMPRSS4, ESRRA, DDA1, NDUFA5, PID1, IKZF2, HOXD11,
TBC1D30, CPA2, ATP6V1B1, PPP5C, POLR2A, CRKL, UTP11, FANCA, RPS12, THAP4, AMACR, ATRN, PRDM10, KATNB1, TRMT9B, SLC35B1, KCNV1, PLEKHF2, LYPLA1, HCG26, BCAT1, PLPPR4, NOP16, GCNT4, SUGP2

Down-regulated or lower (300):
TWF2, SPRING1, MAP2K5, HMBOX1, OR3A2, SLC8B1, MASP1, RS1, LYPLA2P1, WDR74, ZFHX2, UROS, SPAM1, NTN3, CRYL1, RAB40B, MTA1, RIOK3, GPR87, GRB10, OXT, NDUFS2, P3H4, SNX29, CDK7,
TES, TP53AIP1, TREM2, HDGFL3, SIM1, NOC4L, SAFB, TNP2, GPSM3, DKFZP434A062, YTHDF3, STAMBPL1, CDK3, FGFR1, LYPLA2, HTR1D, GSN-AS1, ODC1, GPR161, RPL9, UCP3, OGG1, ITGAE, NPBWR2, RAB30,
ETV2, MAGEC3, RPS2P45, HERC3, DELEC1, PLEKHA2, ACRV1, TRIM32, FZD7, MRPS15, ATP9A, DHTKD1, KIR2DS2, GEMIN8, DCLK2, HCFC1, ITGA3, ATG4B, IRGC, SMYD5, FOXN3-AS2, TMEM123, FCN2, NPY2R, RNF13,
ANKRD53, SIRT4, LGALS14, EXOG, ATP2B3, FOXB1, ABCF3, CREB1, DENND5B, CRYBB1, MAGED1, MAN2A2, TRPA1, F12, SLC12A1, NFASC, MBL1P, KALRN, ARPIN, SLC5A6, POU6F1, DCP1A, SPEF1, ELOA2, NDUFA9,
KDELR3, LOC100287590, GRHPR, PTPN1, MAGEC2, LSR, MED8, GRAP2, ITGB4, OAZ2, PRR7, PRAMEF11, ATP2B4, RAD9A, AP1S1, CCL27, SERPINA10, ASAP2, MGAT2, POU6F2, ZNF154, GABRB2, TSSK2, PTGER4, RSU1,
TGIF2, ICMT, GLP1R, KCNC3, HABP4, MOBP, TADA3, PI4K2A, TSSC4, DVL3, ATXN3L, STX6, SRD5A3, LRCH4, LUZP4, PACS2, F13B, CA5BP1, FGF23, MCPH1, IVD, OPN1SW, PPP2R1A, CRY2, ART3,
KRT37, RAG1, PAOX, KRT84, RUFY2, S100A4, HAPLN2, STX17, GIGYF2, OR2H2, ENDOU, DLEC1, MYOZ3, CCDC87, MGAT4B, WWC3, CNPY2, LTBR, INTS5, BMP2K, ZNF440, NRAP, PCDHA2, LRRC41, JPH3,
CYP3A4, GPR45, CDK17, CCDC121, IRF4, YJU2, NFKB2, KRT3, TMEM212, CTSZ, PIGZ, E2F4, INE1, SH3BGRL3, OSGIN2, GATA1, SYDE1, SORBS3, ME3, USP19, KIR2DS5, RNF40, TP53BP2, CCDC70, NMUR1,
C2CD5, ZDHHC18, CHST15, CRYGA, TMED1, LDHAL6B, SOX14, SLC35C1, CACNG4, SMIM14, SULT4A1, C8G, SPSB1, CDK4, PDE6A, LOC100130331, LRP1B, LOC100130354, UBE4A, SIPA1, SPAG11A, DNAJA4, MTMR8, AKAP4, UBR4,
MIIP, LIMS2, TMCC2, BCL10, ADORA1, FTCD, OSBP2, PKM, TRIM26, CLN5, WIPF2, SMCP, MISP, HMHB1, SPRED2, NAT8B, FGF6, FAM114A1, PDK3, SMO, MSRB2, S100A11, NIN, LSM3, ISCA1,
PRLH, APOBEC2, DOCK5, TSKS, SCN11A, PON1, XPA, RNF10, SLC17A4, MCHR1, MSL2, LRP5, KLF1, MAGEA11, EPM2A, RNF103, MTHFR, IGF2BP2, DCAF1, AKAP10, H3-3B, RPP30, CDC14A, CCT3, FNDC3B,
OR7E156P, PINK1, KIR3DL1, C2orf42, ARMC7, SLC25A31, ASL, ECE2, CFHR5, DPF2, TBC1D8, LEP, PACC1, RALGDS, FOXD2, TTC23, ELL2, CSRP1, NFKB1, COPG1, ENOPH1, TFR2, GPX2, VPS35L, TAS2R13
